Organism: Mus musculus
Source: Enrichr library HDSigDB Mouse 2021
Set type: gene signatures collected for Huntington's disease research
Resource: https://www.hdinhd.org/

Genes (303):
Retreg1 Mcf2l Selenow Dusp16 Plp1 Cadm2 Arpp21 Fis1 Nckap5 Ermn Serinc5 Rnh1 Rbpj Apoe Gria2 Lrrtm3 Rsrp1 Ddx24 Endod1 Col4a5 Carns1 Ptn Sipa1l1 Rps4x Ubb
Nlgn1 Trim13 Creb5 Spacdr Eif1 Spata22 Kcnh8 Srsf5 Bin1 Apoo Mphosph8 Emc10 Clasp2 Cdh12 Ankub1 Rplp1rt Gas7 Serf2 Pllp Olig1 Rpl10-ps3 Syt11 Gnas Hspa2 Cyp7b1
Eno4 Opalin Lpgat1 Ldlrad4 Kazn Cnp Rims2 Fnbp1 Actg1 Epn2 Hnrnpa2b1 Pbp2 Taf1d Naaladl2 Chd9 Glul Erbb3 Hecw2 Pik3c2b Ctnnd2 Tuba1a Cirbp Ppp2r2b Mtmr7 Rab11a
Rpl11 Rasa1 Pde5a Zkscan1 Marcksl1 Eef1a1 Wsb1 Secisbp2l Plekhh1 Ntm Pde10a Calm1 Tmem125 Ldb3 Fth1 Lrrtm4 Sema3b Lrp6 Ifit3 Tubb4a Erbb4 Mcam Gsn Pigc Gpm6b
Tulp4 Rps23 Cd81 Tpt1 Mff Col9a3 Myo5a Phldb1 Lrrfip2 Cryab Prmt2 Ano4 Mag Aspa Strn Napepld Kcnj10 Rpl29 Cd9 Tut4 Mbp Aplp1 Hs3st5 Unc5b Chd7
Sema4d Hmgn1 Dennd5a Plppr1 Cd82 Pigh Fam13c App Macrod2 Omg Jam3 Hspa5 Necab1 Itm2b Srebf1 Dynll1 Maml2 Hhip Mtdh Abcg1 Slc31a2 Pde8b Gpr37 Rnf130 Ttll7
Ppfia2 Ank2 Psd3 Cndp1 Disc1 Fez1 Psap Scarb2 Pdcd7 Adamts14 Dgkb Eid1 Rnase1 Lrig1 Vwa1 Gatad1 Folh1 Hnrnpdl Slco3a1 Rps9 Cst3 Exoc6b Plpp2 Cldnd1 Serinc1
Kcnip4 Npc1 Rps15 Auts2 Adgrl3 Csrp1 Cd46 S100b Nkx6-2 Sumf1 Slc12a2 Slc7a14 Ptk2 Ltbp1 St3gal6 Man2a2 Arl6ip5 Slc48a1 Ddx5 Tjp1 Baiap2l2 Slain1 Nrxn3 Greb1l Lrrc4c
Pde8a Rpl32 Ostf1 Pnn Cobl Pcp4 Prkcq Ptprj Anapc5 Sik3 Ror1 Rps19 Tiam1 Ank3 Cdh13 Ptma Lamp1 Lancl1 Pde4b Hepacam Klhl4 Mal Gldn Ctnna2 Abhd2
Tmsb4x Hapln2 Sema6d Ubc Zfyve16 Frmd4b Actb Lrp4 Rpl14 Fchsd2 Trim9 Ptpdc1 Rap1gds1 Srsf7 Son Rpl13 Galnt13 Add1 Selenop Slit2 St3gal5 Agpat4 Tuba1b Nenf Ppp1r14a
Astn2 Myrf Lpar1 Plekhg3 Svep1 Fgfr2 Ywhaq Clic4 Plekhb1 Cercam Grem1 Polr2f Apod Arglu1 Bcat1 Rpl19 Snrnp70 Pmp22 Nsd3 Jmjd1c B2m Rgcc Tmem144 Ckb Scin
Atp1b1 Atp2b1 Rpl30 Tmem235 Col9a2 Gapdhrt2 Rpl15 Klk6 Robo2 Hip1r Cmtm5 Phactr1 Cbr1 Lima1 Spint2 Trim2 Mog Tmem63a Bcas1 Lsamp Rhou Itfg1 Srp14 Ppp2r3a Dscaml1
Bcl2l14 Zeb2 Itm2a

Gene set: Genes Down-Regulated In Oligodendrocytes Of HD Patients Vs Control PMID32681824
Study: PMID:32681824
